BRD-K99638698
Homo sapiens, Harmonizome dataset LINCS L1000 CMAP Chemical Perturbation Consensus Signatures

Set type: small molecule perturbation
Association: gene-small molecule associations by differential expression of gene following small molecule perturbation
Measurement: gene expression by L1000 assay

Increased expression (157):
NPY, COX5A, TFB1M, TNFRSF11A, F2RL1, OGG1, FNDC4, CTNNAL1, MMD, SAMD4A, AGPAT5, SHC3, ITPKA, SMS, SEPTIN10, CCDC6, PIGH, CREB5, PNMA2, ANXA3, ACOT9, ZNF706, SC5D, ANKRD1, MAP2,
BZW2, AP3S1, LGALS3, ZNF189, PSMG1, PMS2P3, NTAQ1, NR2E1, AZIN1, RNF19A, BATF3, ZDHHC14, ARSF, CYP46A1, HABP4, C1QTNF3, ATG16L1, CPVL, SNHG20, TIGAR, RB1, SLIRP, HPRT1, RORA, INTS13,
GRK4, RPS14P3, WWTR1, SLC35E3, EIF1AX, EFR3A, RPS6KA3, SPATA6, PHF20L1, RAB40AL, GPR32, AHCY, TM4SF1, IDH3A, PLN, CAMLG, AGFG1, PRSS3, TGFA, ERC2, ACP6, SETD3, ALOX15B, CGRRF1, LZTS3,
ACAT2, FER, NECAB3, EHD4, TCP10L, GRM3, IL1RAP, TMEM135, BMAL1, INKA2, B4GALT6, FLRT3, ADORA3, BTBD1, NCF2, ELOC, SWAP70, TCFL5, IL18, GNA12, CSPG5, RABEPK, PTDSS2, H2AJ, DAAM1,
SGCE, DOCK4, FKBP5, DNAAF11, PPARD, AMD1, VDAC2, SEPTIN8, DIO2, SLC25A32, IRS1, AIMP2, RAB11FIP5, NKAPD1, PDE4D, MTMR9, EPM2A, HOXB13, COX11, LPIN1, PEX3, IZUMO4, USP32, REPS1, HKDC1,
ETNK1, PGK1, RPL36, L2HGDH, CHPT1, APRT, PGM5, LYL1, RAD54B, BCAT1, UQCR10, NEDD4L, APEX1, DENND3, LONRF3, FRAS1, HDAC4, SNX24, FRMD4B, EOLA1, CRCP, PTPRE, PDLIM3, ZBTB16, SCN3B,
ACP1, JPT1, TGFB2, RPS21, EIF3E, PANK3, DNM1L

Decreased expression (277):
RBM6, ABCF1, TXLNA, DHX16, CTCF, MASP2, LUC7L, TMEM39B, GAS6, GYS2, RBM5, MEST, DHX38, LAX1, NAA11, TNPO3, POU2AF1, FANCG, OTC, SAGE1, KLKB1, SPAG7, HAO1, C8A, RASIP1,
GTF2H4, CCS, HCFC1, SART1, GOLGA3, CYP2C8, SLC22A1, STAT6, RRBP1, COL15A1, SERPINH1, CBS, SRSF4, BAZ1B, EDC4, CFHR2, CLASRP, SERPING1, CYP2C19, MSL2, SF3B2, KAT5, PPP6R3, PLAA, ADH1A,
CFHR4, NASP, RDH16, PON1, WDR46, EML2, ERCC5, IGFBP4, APOF, NMT1, SLC4A1AP, C8B, PRKAB1, RING1, LTB, IL23A, AKR1C4, SON, CPSF7, MBL2, C2, CHMP7, AIP, SRRM2, NUMA1,
RBM10, FOXL2, C9, ZBTB17, UXT, ILRUN, ACADVL, RBM14, SLCO1B1, USP47, HSD17B3, PBX2P1, GANAB, F13B, KCNH2, TRMT5, COL6A2, COL3A1, ADGRA2, DPF2, SSRP1, F9, LMNB1, PEF1, SLC38A4,
CBX1, MAST1, DHRS3, VPS52, INPPL1, DSP, NUCB1, CD248, SPP2, GP6, ITIH4, SERPIND1, TOR3A, CYP3A43, KBTBD4, NRG1, VPS39, ARHGAP25, HSP90AB1, CTC1, ITGAL, PIM2, CYP2B6, KRT13, ATP2C1,
CYP2E1, FUS, DCAF1, KIFC1, MTHFSD, SEC62, F2RL3, NUP50, LAG3, CDK10, MTO1, ADH1C, HPR, HMGCL, SLC35B1, SUGP1, ZNF695, TFR2, TIMELESS, CDK11A, IL24, ZXDC, VOPP1, FAM20B, SLC2A3,
PSMD5, DCPS, SPARCL1, TAPBP, SIGLEC6, TNS2, KDM8, DOK2, SIX2, TPBG, ITIH1, NXF1, MPL, C6, CHST1, BAAT, P2RX7, ZNF24, CYP2C9, GNL2, DERL2, CLEC4M, MID1IP1, COL1A2, HLA-C,
ACIN1, VCP, ABCB11, BCKDHA, RCAN2, TERF2IP, PGAP3, CXXC1, RGL2, BRD2, SLC10A1, BSDC1, TAT, DDAH2, PPIL2, UFC1, COL1A1, SLC25A21, RETREG3, DHX8, EIF4H, PPIG, PKD1, NBR1, DMPK,
CHMP2A, NCBP3, ABCA7, PPEF2, CRELD1, CFHR5, TSC22D1, USP21, CDK5RAP2, MARS1, GBF1, LDLRAP1, HNRNPH3, ANGPTL3, CYP7A1, ZNF154, GPR63, CXCR5, BRD7, STIM1, OS9, APP, EXT2, RGS3, AZF1,
ARHGAP45, INA, PSMD3, MED1, HABP2, ERLIN1, EIF2B5, CYP3A4, TSC2, TJAP1, TRPA1, GSTA1, UPF1, DCTN5, SELL, NUPR1, CYP1A2, ARAF, GCN1, B9D2, SUN2, YIPF3, PRAF2, CYTIP, INPP5B,
NUCB2, MED20, CCL16, LMAN2, HNRNPM, OSBPL11, GSTK1, SERPINB10, CNGA1, LCOR, CSNK2B, ISYNA1, RELA, FNBP4, PPP1R11, ECHDC2, SYMPK, AMT, GTF2E2, FMO3, CBLN1, TMEM204, FUT1, SAFB, PAFAH1B1,
CUL9, CERT1
